Gene set: CPC006 HCC515 24H-retinoic acid-40.0
Species: Homo sapiens
Database: Enrichr library LINCS L1000 Chem Pert
Set type: genes differentially expressed after treatment with a drug or compound
Resource: https://clue.io/

Up-regulated or higher (10):
CDKN1B DCAF8 PTK2B INVS MYO1F IQSEC3 OR10J1 NR3C1 SYNGR3 GUF1

Down-regulated or lower (7):
AAK1 BLMH C2 CASQ2 CDKN2D EVA1B PGRMC1
